Set: KCNK15
Species: Homo sapiens
Database: Harmonizome dataset LINCS L1000 CMAP CRISPR Knockout Consensus Signatures
Description: potassium channel, two pore domain subfamily K, member 15. This gene encodes one of the members of the superfamily of potassium channel proteins containing two pore-forming P domains. The product of this gene has not been shown to be a functional channel, however, it may require other non-pore-forming proteins for activity. [provided by RefSeq, Jul 2008] (NCBI Entrez Gene Database, 60598)
Link: https://ncbi.nlm.nih.gov/gene/60598
Set type: gene perturbation
Association: gene-gene associations by differential expression of gene A following perturbation of gene B
Measurement: gene expression by L1000 assay

Increased expression (249):
GAPDH, MAGEA3, FABP4, PEG10, DHDDS, HOXC10, ADIRF, HOXC6, CIAPIN1, SELENBP1, PRKAR2B, HMG20B, MT1E, DUSP2, GALNT1, FKBP1B, ASS1, ASNS, SGCE, PRAME, MT1F, CHAC1, HSPA1A, TUBB2A, MT1X,
ELANE, PSMF1, CRIP1, GPX7, ATF3, AKAP9, COL9A2, MT2A, ADIPOQ, BAMBI, NR4A2, LCP1, COL11A1, SYNE3, ZNF423, MT1G, MAOB, MID1, BIK, SUPV3L1, AZU1, MAGEA1, PRTN3, PLIN1, SPON1,
RAB4A, SCG5, CSRP2, GCNT3, LSM8, PLBD1, HOXD1, MT1H, MT1HL1, MAGEA12, KRAS, ANGPT1, CCNF, MFSD12, DNM1L, PPP1R13B, PGLS, CITED2, EGFL6, TSPO, CYP4B1, ZSCAN18, PIR, TMEM135, HOXC4,
IFI27, TSPAN1, SLC25A46, DNAJA3, COL2A1, FOXC1, EGR1, CRABP1, POLR2D, CXCL9, CCL8, CAVIN3, STK39, CTSK, MLF1, NUPR1, CXCL10, ATP5MC2, CHKB, CAST, PLGRKT, INA, UCHL1, POSTN, EPB41L4B,
CSRNP2, LGALS3BP, UNC13B, PAX5, CRABP2, PCOLCE2, PROM1, MS4A12, RRP12, CRYAB, TUBB2B, FBXL12, MID1IP1, HMGN3, MAMLD1, PFN2, MICAL1, TOX3, NVL, CD58, MCUR1, RDH5, ATP2A3, CXCL11, SLC44A4,
MT1M, TP53I3, MALL, TDRD12, KLF9, DCLK1, TNFAIP2, STC2, CXCL13, NREP, CD83, ECM2, FOXD1, SPIB, NAV2, SLC38A1, PDCD10, SUGCT, G0S2, PDZRN3, ADRA2A, CLGN, DDIT3, ANXA4, CIDEC,
TFPI2, IL11RA, RNF19B, BMP5, CLCA4, TLCD3A, ABCA3, ANK2, FAM117A, ST18, MOSPD1, OFD1, AK1, ZCCHC2, AGO3, PON3, DYNC1I1, MATN2, MIA, TCF7L1, SIX1, GPX1, FAIM, SLC16A4, CARD10,
NME5, ODC1, MOK, FABP5, CHP1, PITX3, BTG1, PILRB, HIC2, ERBB2, RPL39L, CGRRF1, EFHC1, NR1H3, NID2, HMOX1, DYNLT1, PLEKHM1, SRGN, GMPR, AQP8, MFAP2, CRISP3, GAL, EMP1,
PON2, PPIP5K2, CASD1, MAPK8IP3, TRPV2, LEP, NIT1, POLR3G, NYNRIN, FRZB, CHGB, RRAS2, UPP1, MTX2, AMDHD2, NFU1, KCNS3, SLC75A1, TRIM13, TXNDC9, BCL2A1, CALCA, BTG2, APOD, MMP7,
SLC14A1, THAP9-AS1, MYOF, RABGGTB, ERAP1, SNAP29, BET1, WSB2, CD19, PGGHG, HK2, USP18, ZG16, RTCA, CSNK1G3, CYB5A, FAM13A, CCL4, MIR22HG, STAT6, EZR, CD9, RNF138, BAG1

Decreased expression (249):
IGFBP5, EXT1, THY1, SELENOP, CPVL, ITM2A, KYNU, CHN2, ZFP36L1, TSPAN13, TNS3, DEPTOR, CLU, PODXL, GPR37, C3, NHERF1, AK4, ID1, C1R, S100A7, GNAS, IARS2, HEG1, DKK3,
EEF1A2, C7, ALCAM, F2R, PTN, SCGB1D2, APLP2, TACC1, GRB14, TMBIM6, SPARC, EREG, KRT6A, GPX3, ATAD2, PMEPA1, CST3, P4HB, DHCR7, YTHDF1, NUCB2, CAMK2N1, TBC1D9, RB1, CYRIA,
ENPP2, RAPGEF4, DPYD, LDB2, SEC14L1, ZW10, DST, ARPP19, COL4A2, ADAT1, ARHGEF3, DHCR24, IDH2, ELK3, OAZ2, CFI, S100A2, ASRGL1, AZGP1, TGM2, SPARCL1, SLIT2, GRIA2, TIMP3, CLPX,
HYOU1, NRGN, FCGR2B, CTSC, PCDH9, VOPP1, ITGAV, YWHAB, BMP7, ASAP1, STK10, MAN2A1, PAK1, PICALM, CD99, MAFB, TPBG, C1orf115, OPN3, RAMP1, TNFSF10, CD81, FCGR2A, EIF4A1, PEG3,
SLC1A1, PDGFC, NUP85, PLEK2, KCTD3, ZMAT3, FKBP5, NELL1, RASSF2, PLOD2, UNG, COL18A1, COCH, GABRB1, CCDC47, CXCL12, KRT6B, FILIP1L, ABHD6, MAGT1, TIMP1, CAV1, BCHE, ACTN4, JAK1,
IFI16, NUDCD3, CLDND1, HGF, INSR, UXT, RNASE6, KRT8, IL1RAP, ST3GAL6, KCNN3, EIF4G1, DHTKD1, NR2F2, TCAF1, DUSP6, GATA3, PIP4K2A, PHYH, CLIC5, TSPAN7, MOXD1, CLCA2, LY6D, CTSB,
FGF9, SCAMP1, GRB10, SERINC3, TPX2, CD74, QKI, PRKACA, AIF1, CD59, SLCO4A1, FYB1, RXRA, ADAM28, EPHA4, BCL11B, SPCS3, NES, MEIS2, TPD52L1, DPP8, GGH, S100A9, SEPTIN9, MXRA5,
SFRP1, AQP4, CD300A, FGFR3, UGT2B28, SAMSN1, AQP3, ARAP2, GFAP, ALDH1A1, TBX2, GAS6, SPINT2, NELFCD, TLE1, KLK8, UFM1, ZBTB16, SEC61A1, FBP1, MAN1A1, GBP2, KDSR, RAD23B, PBX3,
SPEN, LYVE1, CHST15, CLTB, NIBAN1, KANK2, RARRES1, LSR, SEPHS1, HPGD, NT5DC2, TFPI, ZMYND8, CADM1, MICU2, AKAP11, PUM2, AKR1B10, MAP2K1, PPP1CA, KCNJ4, UBXN7, CD53, BID, RAB25,
CTSV, PSMD11, CNN2, AKR1C3, SPRR1B, BUD23, TCF4, RFC2, CHST11, CD86, HOMER2, ALDH1A2, SYNGR2, PRKAR1A, NPTX2, PDE2A, IFITM3, PLEKHJ1, PSAP, GPM6A, ID2, ACP6, ARPP21, SLC27A2
